Organism: Mus musculus
Source: Enrichr library RNAseq Automatic GEO Signatures Mouse
Set type: genes differentially expressed between conditions of a GEO RNA-seq study

Up-regulated or higher (250):
Col1a2, Ifngr2, Sfmbt1, Jund, Tnfaip3, Pi4kb, Cyp4f41-ps, Arrb1, Bnip5, Gm18182, Myh10, Cttnbp2nl, Skil, Galnt2, Gm21378, Hivep1, Atp13a2, Gm20784, Rnf19b, Susd6, Oscp1, Vat1, Ddx19b, Rdh10, Gnpat,
Gm2606, Wdr6, Gas2l1, Clip2, Rcan3, Gas7, Nfkbia, Gm3362, Aktip, Zfp324, Ifng, Ap2m1-ps, Efr3b, Strn4, Dpp3, Disc1, Gm14749, Ccdc122, Gpr161, Padi2, Tubal3, Zpbp, Frmd8, Clca4a, Relb,
Klf10, Atp6v0e2, Slc52a3, Erfe, Sh3pxd2a, Fkbp9, 1810049J17Rik, Traf4, Vav1, Dnajc4, Plxdc1, Dst, Btg3, Rnf41, Trim71, Cmtm4, Furin, Creld1, Map7d1, Apobec3, Ajuba, Nacc2, Nfkb2, H6pd, Col18a1,
Slc38a10, Rab43, Plxnc1, Psd, Nfkbie, Eif4ebp2, Cnot12, Pmel, Rnf24, Sft2d2, Mtcl2, Fbxl17, Rapgef1, Pigs, Tnfaip8l1, Dusp2, Mlph, S1pr2, Mob3a, Gpr18, Maf, 4932415D10RIK, Prkaca, Cabp1, Gm14667,
Bend4, Nr4a3, H4c18, Fscn1, Abcc9, Poglut1, Lamb2, TCTE3, Srl, Amotl1, Vps37c, Poll, Arhgap23, Sp6, Tpm1, Zdhhc15, Ryk, Rflnb, Pakap, Nhsl3, Plk-ps1, Gm7336, C9orf72, Rpusd1, Mapkapk2,
Ehd1, Gna12, Slc11a1, Gpc1, Recql4, Dmxl2, Pla2g2d, Shisa8, Zxda, Mmd, Klhl8, Epha2, Mageb7-ps, Atp8b2, Slc35e1, Plxnd1, Scd1, Rragd, Pomgnt1, Fam168b, Pramel3b, Mboat7, Fzd5, Iffo2, Gm15280,
Lbh, Slc25a25, Rps6ka2, Miga1, Megf6, Gorasp1, Rnf187, Rgl1, Cacna1s, Zfp516, Tbc1d13, Selenon, Arhgef9, Hif1an, Nrtn, Gm5493, Fam234b, Plekho2, Lix1, Trpm1, Ip6k1, Rassf3, Sec22c, Fam53b, Jrk,
Icam1, Kif1c, Smo, Dct, Tyk2, Ccdc159, Zbtb42, Pgam1-ps2, Smarcal1, Nfib, Ets1, Bcl3, Chd9, Stradb, Tfe3, Cdk15, Cemip2, Fhod1, Mgrn1, Clmn, Zc3h12a, Zbtb24, Traf3, Tyrp1, Scrib,
Mknk2, Pofut2, Trbv15, Unkl, Dkkl1, Rnf149, Wsb2, Fam110a, Ppp1r16a, Slc2a6, Slc25a44, Ptpn14, 5031439G07Rik, Sh2d1b2, Sh3bp5l, Gnl1, Dok4, Ier2, Sh3bgrl2, Mc1r, Gcat, Map4k4, RP23-99B10.5, Saxo6, St6galnac6,
Mgat4b, Uap1, Wnt7b, Rbsn, Inf2, Mex3c, Prickle1, Rpl17-ps10, Mafg, Metrn, Ifnar1, Gm20517, Gm5646, Gpr137b, U2af1l4, Ikbke, Arhgef11, Pou2f2, Traf1, Rpl36a-ps2, Rbfox2, Col7a1, Ralgds, Gxylt2, Usp12

Down-regulated or lower (250):
2310034G01Rik 2610021A01Rik 3000002C10Rik 9030612E09Rik 9330151L19Rik A630073D07Rik Abhd10 Acmsd Acnat1 Adamtsl4 Ak9 Alas2 Aldh1a3 Amd-ps3 Amd2 Ankdd1b Apoo Arxes2 Atp6v1f AW822252 Bmerb1 Brcc3 Cacnb4 Calcoco2 Camk1
Ccbe1 Ccdc62 Ccdc63 Ccdc73 Ccn4 Ccr5 Ccs Cfap61 Cfap77 Cgref1 Chordc1 Churc1 Clpx Cnih1 Cnot4 Coa4 Cox6b1 Crx Cutc Cysltr1 D3Ertd751e Det1 Dkk2 Dnajb14 Dnajc8
Drp2 Dtd1 Dynlt2a2 Eif2a Epsti1 Eri2 Ermard Evi2 Faim Fam107a Fam228a Fbxo8 Fdxacb1 Ferry3 Fgf2 Gapdh-ps16 Gapdhrt Gatd1 Galt Glrx2 Gm10775 GM11027 Gm11847 Gm11879 Gm11953
Gm12161 Gm12928 Gm13597 Gm14402 Gm14406 Gm14411 Gm15019 Gm15276 Gm15501 GM20388 Gm20518 GM20721 Gm21992 Gm2619 Gm28042 Gm28661 Gm29666 Gm3200 Gm4149 Gm42791 Gm4335 Gm4617 Gm4767 Gm5619 Gm6136
Gm6161 Gm6316 Gm6451 Gm7729 Gm8005 Gm8956 Gm9027 Gm9697 Gm973 Gm9800 Gnat1 Gngt1 Gtpbp8 Gvin4 H2ac18 H4c8 Heg1 Hikeshi Hmgn2-ps Hoxc9 Ift22 Ift52 Ift57 Il18r1 Il18rap
Il5ra Iqcc Jakmip1 Jph3 Katna1 Kcnrg Kdm4c Knstrn Lrfn1 Lrmda Lrrc51 Lsg1 Lurap1 Ly6i Ly6m Mbnl2 Mei4 Msh2 Msh3 mt-Atp8 mt-Nd3 Mtm1 Mycbp Naa16 Nanp
Ncam1 Necab1 Nectin2 Nherf4 Nit1 Nmral1 Npm1 Nr2f2 Tec Nrip2 Nsun4 Nufip1 Opn5 Or4c12 Orc5 Oser1 Otog Papss2 Pcnp Pde6h Pdk3 Pemt Phf7 Pkd1l3 Polr1e
Popdc1 Ppil4 Ppp1r3f Pqbp1 Pramel5 Prodh Prxl2c Psg17 Ptgr2 Pwwp4b Qtman R3hcc1l Rdh1 Rdh5 Rgs20 Rhox3g Ripply3 Rmnd1 Rnf152 Sag Rnmt RP23-121M22.6 RP23-145I16.3 Rpp30 Rtkn2
Scrn3 Sdhaf2 Seh1l Sema7a Slc25a46 Smim14 Spib Ssbp2 Stap2 Stx4a Stxbp3 Susd1 Tent2-ps1 Tmem144 Tmem167b Tmem184c Tmprss11d Tmprss11e Tnnc1 Tob1 Tom1l1 Trim6 Tsacc Tstd1 Tti2
Txlng Txndc16 Txnrd2 Unc5c Utp11 Utp14a Vamp4 Vps26b Vps41 Wars2 Xpa Zbtb6 Zcchc9 Zfp128 Zfp141 Zfp322a Zfp511 Zfp65 Zfp780b Zfp788 Zfp81 Zfp825 Zfp873 Zfp874b Zfp985

Set: Data Parental B16F0 Exosomes GSE102951 1
Study: GSE102951
